Organism: Mus musculus
Source: Enrichr library Aging Perturbations from GEO
Set type: genes differentially expressed between older and younger samples
Resource: http://www.ncbi.nlm.nih.gov/geo/

Up-regulated or higher (185):
1200016E24RIK 2310079F09Rik 2900011L18Rik 3110005L21Rik 3110053B16Rik 4833444G19Rik 4930431P19Rik 5730411F24Rik 5830436I19RIK 5930433N17Rik 9430012M22Rik 9530003O04Rik 9530057J20Rik 9530067D14Rik A130071D04Rik A130078K24Rik A730059M13Rik A730073F16RIK A830091E24 A930026B05Rik AA409016 Abca2 Ache Adamtsl1 Adcy8
AI120166 AIM1 Apol9b Aqp5 Asl Aspg Aste1 AU014972 AU022229 AW555355 Baiap2l1 BB045044 BC051142 Bcl3 Bdkrb2 Bst2 C2 C230035I16Rik C3 C76533 C78760 Ca9 Calcb Ccn5 Cd3g
Cda Cdh13 Cfap45 Clec18a Clip2 Comp Coxfa4l3 Crabp1 Crhbp Csprs Cxcl10 Cxcl13 Cyp26a1 Cyp4f16 D130009B15Rik D130062J21Rik D2Ertd295e D330013E07Rik D5Wsu152e D7Bwg0826e D8Ertd268e D8Ertd317e Ddn Dmap1 Drc10
Dusp16 Echdc2 Efcc1 F5 Faap24 Fam167a Fgd2 Fhod1 Folh1 Folr1 Gale Galnt12 Gbp6 Gbp8 Gimap3 Glb1l3 Glycam1 Gm10700 Gm10941 Gm13629 Gm15666 Gm19313 GM19575 Gm20204 Gm20555
Gm9648 Gm9706 Gpr31b H3c3 Hbegf Herc6 Hsd17b2 Ifi202b Igh-VJ558 Il1b Il34 Il6 Isg20 Itga7 Jak3 Josd2 Kif20a Krt19 Lcn2 Lmcd1 Lncpint LOC100502777 Lyl1 Mettl27 Mmp11
Mns1 Msln Mup2 Mx1 Mybph Nes Nhp2 Myc Nox4 Npff Nupr1 P4ha2 Pcsk1n Pdlim4 Pgcka1 Pglyrp1 Plekhg2 Plin4 Pmp2 Prg4 Psma5-ps Ptpn22 Rasl11a Rcan1 Reep4
Rps15a-ps6 Rsad2 Rsph1 S100a8 S100a9 Saa1 Saa2 Saa3 Sbsn Sdr42e1 Serpina3n Slc22a21 Slc39a14 Slc44a3 Slc6a7 Slc9b2 Snx20 Syt12 Tescl Timp1 Tnc Tnfrsf10b Tnfrsf12a Traf2 Trpm6
Tsx Tubb1 Tubb2a-ps2 Tubg1 Vdr Vgf Xrcc1 Zbp1 Zbtb48 Zscan2

Down-regulated or lower (415):
1700013D24Rik, 1700025K04Rik, 1700048F04Rik, 1700082C02Rik, 1700082M22Rik, 1700093C20Rik, 1700100I10Rik, 1700104B16Rik, 1810044D09Rik, 2010109A12Rik, 2210406O10Rik, 2210411G17Rik, 2310001K24Rik, 2310007J06Rik, 2310030G06Rik, 2610007B07Rik, 2810004I08Rik, 2810408I11Rik, 2810429I04Rik, 2900012M01Rik, 2900064B16Rik, 3300002P13Rik, 4732490B19Rik, 4832441B07Rik, 4921511E18Rik,
4922502N22Rik, 4930442G15Rik, 4930445E18Rik, 4930448D08Rik, 4930483O08Rik, 4930500E03Rik, 4930503E14Rik, 4930519D14Rik, 4930554G24Rik, 4930558J22Rik, 4930571B16Rik, 4930578I07Rik, 4930595D18Rik, 4933402J15Rik, 4933405D12Rik, 4933421A08Rik, 4933425M03Rik, 4933426B08Rik, 4933438A12Rik, 5033425G24Rik, 5430435K18Rik, 5730409L17Rik, 5730493B19Rik, 5730521K06Rik, 6330565B04Rik,
9230109A22Rik, 9430027B09Rik, 9430087N24Rik, 9530001P21Rik, A030003K21Rik, A030014E15Rik, A130009E19Rik, A230059L01Rik, A430088I17Rik, A430110A21Rik, A630035D09Rik, A730056A06Rik, A830029E22Rik, A930002H02Rik, AA517650, Abca6, Abra, Adam6b, Adh1, Adrb2, Agl, AI448005, AI464196, Alpi, Arhgef37,
Asb5, Atp1b4, AU014876, AU015449, AU015849, AU022138, AU022751, AU022852, AU023617, AW557046, B230369F24Rik, B330016D10Rik, BC028789, BC089597, Bpifc, Btla, C030011I16Rik, C030026M15Rik, C030044M21Rik, C030047K22Rik, C130098B18Rik, C230014O12Rik, C77058, C77097, C77406,
C77649, C78024, C78200, C78344, C78513, C78532, C78888, C79240, C79557, C79744, C80279, C87033, C87487, Ca6, Casp14, Ccl8, Cd209e, Cd209f, Cdc50b, Cdh1, Cdh17, Cdiptos, Cdkl4, Cdkn1c, Cdr1os,
Cdrt4os1, Ciapin1, Clca2, Cldn8, Clec4n, Clnk, Cma1, Cntn3, Cntn5, Col8a1, Coro2b, Cox8c, Cpa3, Crppa, Cryba1, Crygf, Cst9, Ctsf, Ctu1, Ctxnd1, Cyb5r2, Cyp27a1, Cyp2c29, Cyp2c38, Cyp2c54,
Cyp2e1, Cyp3a11, Cyp4a31, Cyp4b1, Cysltr1, D15Ertd50e, D17892, D17Ertd191e, D19Ertd79e, D2Ertd623e, D3Ertd547e, D4Ertd179e, D4Ertd76e, D5Ertd163e, D6Ertd47e, D730005E14Rik, D9Ertd496e, Dbp, Dct, Defa-rs10, Defa15, Defa22, Defb1, Depdc1b, Dlx5,
Crp, Dmrta1, Dnah8, Dsc1, Dtd1, E330034G19Rik, Ecm2, Ecrg4, Egfl6, Eif1ad8, En2, Eras, Esco2, Esrp1, Ets2, Exoc3l2, Exoc5, Eya1, F8a, Fads2b, Fam124b, Fam24b, Fcer1a, Fev, Fibp,
Fpr3, G630055G22Rik, G6pc1, Gabre, Gatd1, Gdi1, Gjb2, Gjb6, Gm10638, Gm10997, Gm12669, Gm14634, Gm15050, Gm15577, Gm19600, Gm19619, Gm20052, GM20062, Gm266, GM2717, Gm5142, Gm6150, Gm6297, Gm6860, Gm9930,
Gpc3, Gpr143, Gpr50, Grm4, Gsdmc, Gsdmc4, Gsta1, Gsta2, Gzma, H19, H2-Q2, Hao1, Hemgn, Hmcn1, Hoxb5, Hoxb8, Hoxc4, Hoxc8, Hsd3b2, Htr2c, Idh3a, Ifitm7, Ighg1, Ighv1-72, Iglc3,
Igll1, Il21, Ipcef1, Iqub, Kap, Kcnmb2, Keg1, Kera, Kprp, Krt13, Krt73, Krt77, Krtap1-5, Krtap19-1, Krtap3-2, Krtap4-1, Krtap6-1, Krtap9-22, Kynu, Lce1a1, Lce1f, Lce1h, Lce1i, Lemd1, Lim2,
LOC100041885, LOC100504707, LOC102640479, LOC553093, Ly6f, Macroh2a3, Magef1, Matn1, Matn3, Mc2r, Mcm6, Mcoln3, Mcpt2, Mcpt4, Mlana, Mlph, Mobp, Mrgbp, Mrgpra3, Mrgprb1, Ms4a2, Muc15, Myod1, Nanog, Nccrp1,
Nrk, Nsmce4a, Nsun3, Ntmt2, Nts, Nxf7, Oca2, Olfm4, OLFR64, Oprk1, Or11h4, Or14j9, Or2ag2b, Or51b6, Or52a5, Or52b1, Or52z1, Or6e1, Or8b12i, Osgep, P2ry10b, Pabir2, Pabpc5, Pappa2, Paupar,
Pax3, Pgap2, Phex, PIH1D3, Pik3r6, Pla2g6, Pmel, Ppp1r3a, Pramex1, Prl2c2, Prl7a1, Prokr2, Prr23a3, Psg21, Psmc1, Ptchd3, Pth2r, Rab38, Rasgrp3, Reg3b, Rps6ka6, S1pr2, Sde2, Sla, Serpina1c,
Serpinb9h, Setd3, Slc15a1, Slc16a7, Slc22a30, Slc29a4, Slc34a2, Slc45a2, Slco1a6, Slco6d1, Smco1, Smim30, Smr2, Smyd1, Sox21, Sp110, Sp8, Spaca1, Speer1h, Spinkl, Sprr2d, Sprr2h, Stil, Stmnd1, Synpo2l,
Taar1, Tagln2, Tas2r105, Tcl1b1, Tcstv1a, Terb2, Tex26, Timd4, Tm7sf3, Tm9sf5, Tmc2, Tmco5a, Tmed3, Tmem184c, Tmem225, Tmem278, Tpgs2, Tpk1, Tpt1, Trim43a, Trim63, Trpm1, Trpv1, Tspan8, Tubg2,
Txn1, Tyr, Tyrp1, Ugt2b1, Ugt3a1, Uroc1, Usp26, Vmn1r148, Vmn2r10, Vmn2r26, Vmn2r88, Vnn1, Wee2, Zfp383, Zfp420

Gene list: Mouse optic nerve head 4 months vs 10 months GDS3899 aging:255
Study: GDS3899
